Cell-essential genes in COLO 680N
Homo sapiens, BioGRID ORCS

Cells: COLO 680N (Esophageal Cancer Cell Line)
Setup: Timecourse, 18 Doublings
Phenotype: cell proliferation
Library: CRISPRn targeted epigenetic regulator library (Wöhrle, 2019) (CRISPRn, knockout, Cas9)
Format: Pool, negative selection
Genes scored: 179
Analysis: Robust-rank aggregation (RRA)
Hit criterion: Score.1 (RRA score) < -0.5
Study: Ehrenhöfer-Wölfer K (2019), PMID 31406271

Hits (82):
- BRD4 (bromodomain containing 4): RRA score -6.62
- ELP3 (elongator acetyltransferase complex subunit 3): RRA score -5.18
- EP300 (EP300 lysine acetyltransferase): RRA score -4.74
- CDK9 (cyclin dependent kinase 9): RRA score -4.66
- KAT2A (lysine acetyltransferase 2A): RRA score -4.39
- CHD4 (chromodomain helicase DNA binding protein 4): RRA score -3.85
- SRCAP (Snf2 related CREBBP activator protein): RRA score -3.84
- PRMT5 (protein arginine methyltransferase 5): RRA score -3.77
- KAT5 (lysine acetyltransferase 5): RRA score -3.66
- TTF2 (transcription termination factor 2): RRA score -3.48
- BRD2 (bromodomain containing 2): RRA score -3.39
- HDAC3 (histone deacetylase 3): RRA score -3.34
- CDK1 (cyclin dependent kinase 1): RRA score -3.09
- TAF1 (TATA-box binding protein associated factor 1): RRA score -3.06
- INO80 (INO80 complex ATPase subunit): RRA score -2.98
- RPL9 (ribosomal protein L9): RRA score -2.87
- SETD2 (SET domain containing 2, histone lysine methyltransferase): RRA score -2.85
- KDM8 (lysine demethylase 8 (putative)): RRA score -2.76
- NSD1 (nuclear receptor binding SET domain protein 1): RRA score -2.7
- BRD8 (bromodomain containing 8): RRA score -2.54
- BPTF (bromodomain PHD finger transcription factor): RRA score -2.48
- SETDB1 (SET domain bifurcated histone lysine methyltransferase 1): RRA score -2.41
- EZH2 (enhancer of zeste 2 polycomb repressive complex 2 subunit): RRA score -2.3
- PRMT1 (protein arginine methyltransferase 1): RRA score -2.28
- EP400 (E1A binding protein p400): RRA score -2.04
- GTF3C4 (general transcription factor IIIC subunit 4): RRA score -2.04
- PRMT7 (protein arginine methyltransferase 7): RRA score -2.04
- KDM6B (lysine demethylase 6B): RRA score -1.98
- PHF2 (PHD finger protein 2): RRA score -1.94
- SIRT2 (sirtuin 2): RRA score -1.86
- RAD54L2 (RAD54 like 2): RRA score -1.83
- KMT5A (lysine methyltransferase 5A): RRA score -1.81
- NAT10 (N-acetyltransferase 10): RRA score -1.79
- PCNA (proliferating cell nuclear antigen): RRA score -1.75
- POLR2A (RNA polymerase II subunit A): RRA score -1.73
- KMT2D (lysine methyltransferase 2D): RRA score -1.69
- KAT8 (lysine acetyltransferase 8): RRA score -1.67
- RPA3 (replication protein A3): RRA score -1.59
- HDAC5 (histone deacetylase 5): RRA score -1.58
- ATAD2 (ATPase family AAA domain containing 2): RRA score -1.58
- KAT7 (lysine acetyltransferase 7): RRA score -1.57
- SETD1A (SET domain containing 1A, histone lysine methyltransferase): RRA score -1.49
- KMT2B (lysine methyltransferase 2B): RRA score -1.43
- RPL23A (ribosomal protein L23a): RRA score -1.35
- KDM4D (lysine demethylase 4D): RRA score -1.34
- CHD7 (chromodomain helicase DNA binding protein 7): RRA score -1.34
- BAZ1B (bromodomain adjacent to zinc finger domain 1B): RRA score -1.33
- SMARCA4 (SWI/SNF related BAF chromatin remodeling complex subunit ATPase 4): RRA score -1.32
- JMJD6 (jumonji domain containing 6, arginine demethylase and lysine hydroxylase): RRA score -1.3
- KMT2C (lysine methyltransferase 2C): RRA score -1.12
- BRDT (bromodomain testis associated): RRA score -1.08
- PRDM9 (PR/SET domain 9): RRA score -0.998
- TRIM28 (tripartite motif containing 28): RRA score -0.96
- KDM3B (lysine demethylase 3B): RRA score -0.95
- CHD8 (chromodomain helicase DNA binding protein 8): RRA score -0.937
- EZH1 (enhancer of zeste 1 polycomb repressive complex 2 subunit): RRA score -0.905
- EHMT2 (euchromatic histone lysine methyltransferase 2): RRA score -0.891
- HIF1AN (hypoxia inducible factor 1 subunit alpha inhibitor): RRA score -0.872
- KDM1A (lysine demethylase 1A): RRA score -0.825
- SETD6 (SET domain containing 6, protein lysine methyltransferase): RRA score -0.818
- SMARCAD1 (SNF2 related chromatin remodeling ATPase with DExD box 1): RRA score -0.813
- ERCC6 (ERCC excision repair 6, chromatin remodeling factor): RRA score -0.791
- PBRM1 (polybromo 1): RRA score -0.786
- KDM7A (lysine demethylase 7A): RRA score -0.778
- PRMT9 (protein arginine methyltransferase 9): RRA score -0.757
- SMARCAL1 (SNF2 related chromatin remodeling annealing helicase 1): RRA score -0.734
- CHD9 (chromodomain helicase DNA binding protein 9): RRA score -0.715
- HDAC1 (histone deacetylase 1): RRA score -0.676
- NCOA3 (nuclear receptor coactivator 3): RRA score -0.655
- SETD1B (SET domain containing 1B, histone lysine methyltransferase): RRA score -0.65
- PRMT2 (protein arginine methyltransferase 2): RRA score -0.647
- SMYD1 (SET and MYND domain containing 1): RRA score -0.611
- KDM6A (lysine demethylase 6A): RRA score -0.61
- HDAC11 (histone deacetylase 11): RRA score -0.603
- SETD5 (SET domain containing 5): RRA score -0.589
- BAZ2B (bromodomain adjacent to zinc finger domain 2B): RRA score -0.584
- EHMT1 (euchromatic histone lysine methyltransferase 1): RRA score -0.57
- DOT1L (DOT1 like histone lysine methyltransferase): RRA score -0.537
- NCOA2 (nuclear receptor coactivator 2): RRA score -0.529
- KDM2A (lysine demethylase 2A): RRA score -0.518
- BRD3 (bromodomain containing 3): RRA score -0.512
- CHD3 (chromodomain helicase DNA binding protein 3): RRA score -0.504
